Gene list: BRD-K83354763_NF-kB Activation Inhibitor II, JSH-23_HA1E_24.0_h_6.0_um
Species: Homo sapiens
Database: Harmonizome dataset LINCS L1000 CMAP Signatures of Differentially Expressed Genes for Small Molecules
Set type: small molecule perturbation
Association: gene-small molecule associations by differential expression of gene following small molecule perturbation
Measurement: gene expression by L1000 assay

Increased expression (19):
NT5E, IGLL1, GAL, ADGRE5, RFTN1, CHI3L1, PLEKHM1, GMFG, PRUNE2, PRKX, PMM2, RGCC, DPP4, LAPTM5, COG7, CRABP1, AMDHD2, GRB7, IFNAR1

Decreased expression (33):
SIK1, MYO6, DKK1, CH25H, RAB40B, CBLB, PLS3, SLC19A2, ALDH2, KLF10, RPS4Y1, FBLN1, CCL2, ALDH1A1, KLF4, GSTA4, TCIM, SIAH2, GSTM3, NPC2, CDKN1C, NCBP2, TPD52L1, CST3, EIF1AY,
GREB1, CLIC3, S100A10, PDLIM1, CD59, DDX3Y, SMARCA1, ABHD4
